Organism: Homo sapiens
Source: Harmonizome dataset NIBR DRUG-seq U2OS MoA Box Gene Expression Profiles
Set type: drug perturbation
Association: gene-drug perturbation associations by differential expression of gene following drug perturbation
Measurement: gene expression by RNA-seq

Increased expression (1):
- LGALS1 (galectin 1)

Decreased expression (2):
- ABCF2 (ATP binding cassette subfamily F member 2)
- RBMS2 (RNA binding motif single stranded interacting protein 2)

Set: BB-73-OX38_10uM
Dose=10uM, R-1663, Known FactorXa inhibitor targeting F10 (Novartis, 24849206)
Link: https://pubchem.ncbi.nlm.nih.gov/compound/24849206
